Set: Celecoxib Rofecoxib Chronically Aorta GSE95802 1
Species: Mus musculus
Database: Enrichr library RNAseq Automatic GEO Signatures Mouse
Study: GSE95802
Set type: genes differentially expressed between conditions of a GEO RNA-seq study

Up-regulated or higher (250):
1110059E24Rik, 2700049A03Rik, 4930562C15Rik, 5730480H06Rik, Abca5, Abracl, Acer3, Actg2, Adam32, Adgrg4, Akap9, Amotl2, Ankrd44, Ano2, Anxa3, Anxa5, Arglu1, Arid4a, Asb3, Asxl2, Atf4, Atp6v0d2, AW554918, Bcap29, Bcas2,
Birc2, Brox, Brwd1, Btbd8, Btrc, Ccdc112, Ccdc148, Ccdc162, Ccdc174, Ccdc50, Cdc14b, Cdk17, Cdk7, Cdkl1, Cdkl2, Cetn3, Cfap96, Chd2, Chic1, Clk1, Cntln, Cntrl, Coq10b, Cpeb4, Csnk1a1,
Cwc27, Cyb5r2, Dctn6, Dgkb, Dixdc1, Dph6, Duxbl1, Dzank1, E130114P18Rik, Edn1, Eif2ak2, Eif3m, Eif4a2, Eny2, Epb41l5, Epm2a, Ercc8, Esco1, Exoc2, Exosc2, Fam76b, Fanci, Fbxo11, Foxn2, Galnt6,
Gm13204, Gm14326, Gm15500, Gm16480, Gm28661, Gm4332, Gm5460, Gm6254, Gm8707, Gm973, Gng12, Gpat2, Grem1, Grid2, Gucy1a1, Haus6, Hdc, Hey2, Hmgcr, Hspd1-ps3, Ifit2, Igf1r, Igsf5, Rif1, Insr,
Ints6l, Itga4, Jmjd1c, Kbtbd2, Kdm3a, Kdm4c, Kdm5a, Kdm5b, Klf8, Ktn1, Lemd3, Lin52, Lrig2, Lrp12, Map4k5, Mef2a, Mga, Mipol1, Mllt11, Morc2a, Mtbp, Naca, Nbea, Ncapd3, Ncoa7,
Nemp1, Nsa2, Or8b53, Osbpl1a, Oser1, Ovgp1, Paip2b, Parn, Pcnx4, Pfkp, Phf14, Phf20, Pi15, Pias1, Pias2, Pik3r3, Piwil2, Pja2, Pla2g4e, Plekhm3, Pnn, Polr2k, Pot1a, Ppat, Ppfibp2,
Ppil4, Ppp4r3b, Prpf18, Prpf38a, Prpf39, Psma5, Ptpn12, Ptprz1, Purb, Rabgap1, Rap1a, Rasgrf2, Rassf1, Rb1cc1, Rbm12b1, Rbm12b2, Rbm3, Rbm5, Rc3h2, Rev3l, Rfx3, Rictor, Rimklb, Ripk2, Rnd3,
Rnf146, Rnmt, Rpl22, Rpl22l1, Rpl23, Rpl30, Rpl31, Rpl36a, Rpl39, Rpl5, Rps15a, Rps18, Rps27a, Rps3, Rps3a1, Rps6ka5, Rsf1, Rsrc2, Ryr2, Sarnp, Scaf11, Sclt1, Setd2, Sfmbt2, Shprh,
Sin3a, Slc2a12, Slc38a2, Snrpb2, Sntg2, Snx4, Sp1, Sptbn2, Srp9, Srrm4, St6galnac3, Stx3, Suco, Suz12, Svil, Taf1d, Tagln, Tbcel, Tktl1, Tlk2, Tmem170b, Tmem220, Tmem63c, Tmsb4x, Tnik,
Tor1aip2, Ttc39b, Tut4, Ubr1, Ubxn7, Upf2, Usp12, Usp28, Utp15, Uvssa, Blm, Vps54, Vwa3a, Xrn2, Ythdc1, Zbtb10, Zdbf2, Zfas1, Zfp160, Zfp280d, Zfp654, Zfp9, Zfp977, Zmym2, Zranb1

Down-regulated or lower (250):
1700025G04Rik 2310033P09Rik A930033H14Rik AA414768 Aars1 Abca2 Abcb9 Abhd17a Abhd8 Acaa1a Ccr10 Adamts2 Adamts7 Adamtsl2 Adamtsl4 Adamtsl5 Aifm3 Anks6 Anpep Ap2a2 Ap5b1 Por Art4 Atf5 Atp13a2
Bace2 Bcat1 Bmyc Bnip1 Brat1 C1qtnf5 C5ar1 CAAA01147332.1 Cacna1a Capn15 Card6 Ccl12 Ccn5 Cdkn1c Chpf Chst3 Clec11a Clptm1 Cmklr1 Cog1 Col16a1 Col1a1 Col8a2 Coxfa4l2 Cpxm1
Cracr2a Ctsz Cygb Cyren D630003M21Rik Dbn1 Ddrgk1 Dnm1 Dnm2 Dok3 Dpp7 E2f1 Efcc1 Emilin3 Engase Entrep3 Nbl1 Ephb2 Epn1 F3 Fam20c Fam221b Fbf1 Fbln1 Fbln7
Fbxl18 Fbxl8 Fbxw9 Fcsk Fgf18 Flywch1 Fmo1 Fmod Foxd1 Fuca1 Furin Galnt10 Gas1 Gba1 Gcn1 Gdf10 Gfra2 Glmp Gm20431 Gm2a Gpaa1 Gpld1 Gpr108 Gpr153 Gpr88
Gpsm1 H6pd Hexa Hic1 Hoxb5 Hps4 Hr Htra4 Icosl Igfbp5 Igfbp6 Il33 Insyn1 Ints1 Iqsec1 Irf2bpl Jdp2 Kazn Kctd8 Klc2 Klhl17 Lrp3 Lrp4 Lsamp Lzts3
Man1c1 Man2b2 Map1s Gck Mars1 Mblac1 Medag Megf8 Mfsd12 Mib2 Mmp19 Mn1 Mogs Mrc2 Mri1 Mtcl2 Mxra7 Naa60 Naglu Nagpa Nat8f3 Ncln Ncor2 Nectin1 Nkain1
Noa1 Nt5dc2 Nudt18 Obsl1 Olfml3 Orai1 Osgin1 P2ry6 Pacs2 Palm Pcnx3 Pcolce Pcsk6 Pdf Phldb1 Pitpnm2 Plod3 Plxna1 Pmepa1 Podn Pold1 Pomt1 Ppp1r16a Ppp2r3d Ppp2r5d
Prkcsh Prrt1 Pstpip2 Ptch2 Pzp2 Rabep2 Rabl6 Radil Rai1 Rbck1 Rgl1 Rgl3 Rnf31 Rnpep Scn1b Scrib Sdf2l1 Sec14l1 Selenon Serpina3n Serpinf1 Sfrp4 Sgsm2 Shisa3 Sigmar1
Sipa1 Sipa1l1 Sipa1l3 Skic2 Slc27a4 Slc2a4rg-ps Slc38a10 Slco2b1 Slco3a1 Smarcc2 Smoc2 Smox Sorcs2 Spns1 Sppl2b Srebf1 St3gal2 Steap1 Synpo Tbc1d9b Tex261 Thy1 Tmem119 Tmem201 Tmem204
Tmem229b Tnfrsf18 Tor2a Tpbgl Tradd Triobp Tsku Tspan11 Ttll12 Tubg1 Twist2 Vars2 Vav2 Vipr2 Vkorc1 Wdr46 Wdr62 Wdr81 Whrn Zfp362 Zfp385a Zfp628 Zfp691 Zmiz2 Znhit2
